Organism: Homo sapiens
Source: Enrichr library LINCS L1000 Chem Pert
Set type: genes differentially expressed after treatment with a drug or compound
Resource: https://clue.io/

Up-regulated or higher (121):
- ABCD3 (ATP binding cassette subfamily D member 3)
- ACTG1 (actin gamma 1)
- ADA (adenosine deaminase)
- ADAMTS7 (ADAM metallopeptidase with thrombospondin type 1 motif 7)
- ADGRB3 (adhesion G protein-coupled receptor B3)
- ADH5 (alcohol dehydrogenase 5 (class III), chi polypeptide)
- AGPAT4 (1-acylglycerol-3-phosphate O-acyltransferase 4)
- AKT1 (AKT serine/threonine kinase 1)
- AMDHD2 (amidohydrolase domain containing 2)
- ANKRD10 (ankyrin repeat domain 10)
- ANO1 (anoctamin 1)
- AP3S2 (adaptor related protein complex 3 subunit sigma 2)
- APIP (APAF1 interacting protein)
- AQP1 (aquaporin 1 (Colton blood group))
- ARHGAP22 (Rho GTPase activating protein 22)
- ARHGAP33 (Rho GTPase activating protein 33)
- ARHGAP35 (Rho GTPase activating protein 35)
- ARID5B (AT-rich interaction domain 5B)
- ARL2BP (ARF like GTPase 2 binding protein)
- ARL3 (ARF like GTPase 3)
- ART3 (ADP-ribosyltransferase 3 (inactive))
- ASMTL-AS1 (ASMTL antisense RNA 1)
- ASS1 (argininosuccinate synthase 1)
- ATP2C1 (ATPase secretory pathway Ca2+ transporting 1)
- ATP5MJ (ATP synthase membrane subunit j)
- ATXN10 (ataxin 10)
- AURKA (aurora kinase A)
- BABAM2 (BRISC and BRCA1 A complex member 2)
- BCKDK (branched chain keto acid dehydrogenase kinase)
- BCR (BCR activator of RhoGEF and GTPase)
- BHLHE40 (basic helix-loop-helix family member e40)
- BTD (biotinidase)
- CACNG4 (calcium voltage-gated channel auxiliary subunit gamma 4)
- CACNG5 (calcium voltage-gated channel auxiliary subunit gamma 5)
- CALU (calumenin)
- CAMSAP1 (calmodulin regulated spectrin associated protein 1)
- CANX (calnexin)
- CAPN6 (calpain 6)
- CARMIL1 (capping protein regulator and myosin 1 linker 1)
- CASP6 (caspase 6)
- CAV2 (caveolin 2)
- CBX3 (chromobox 3)
- CCL25 (C-C motif chemokine ligand 25)
- CCR2 (C-C motif chemokine receptor 2)
- CD24 (CD24 molecule)
- CD44 (CD44 molecule (IN blood group))
- CD47 (CD47 molecule)
- CDKN2D (cyclin dependent kinase inhibitor 2D)
- CENPF (centromere protein F)
- CEP72 (centrosomal protein 72)
- CERS4 (ceramide synthase 4)
- CHD8 (chromodomain helicase DNA binding protein 8)
- CHTOP (chromatin target of PRMT1)
- CILP (cartilage intermediate layer protein)
- CLDN7 (claudin 7)
- COPZ2 (coat protein complex I subunit zeta 2)
- CREB3L1 (cAMP responsive element binding protein 3 like 1)
- DENR (density regulated re-initiation and release factor)
- DGCR11 (DiGeorge syndrome critical region gene 11)
- DLEC1 (DLEC1 cilia and flagella associated protein)
- DYRK3 (dual specificity tyrosine phosphorylation regulated kinase 3)
- EDEM2 (ER degradation enhancing alpha-mannosidase like protein 2)
- EI24 (EI24 autophagy associated transmembrane protein)
- EIF1AX (eukaryotic translation initiation factor 1A X-linked)
- EIF2S2 (eukaryotic translation initiation factor 2 subunit beta)
- ELOC (elongin C)
- EMC7 (ER membrane protein complex subunit 7)
- EN1 (engrailed homeobox 1)
- ERAP1 (endoplasmic reticulum aminopeptidase 1)
- ESR1 (estrogen receptor 1)
- FAIM (Fas apoptotic inhibitory molecule)
- FBXL12 (F-box and leucine rich repeat protein 12)
- FMO2 (flavin containing dimethylaniline monoxygenase 2)
- FPR2 (formyl peptide receptor 2)
- GCAT (glycine C-acetyltransferase)
- GNAT1 (G protein subunit alpha transducin 1)
- GORASP2 (golgi reassembly stacking protein 2)
- GP2 (glycoprotein 2)
- GPR107 (G protein-coupled receptor 107)
- GREM2 (gremlin 2, DAN family BMP antagonist)
- GUF1 (GTP binding elongation factor GUF1)
- GZMA (granzyme A)
- HAX1 (HCLS1 associated protein X-1)
- HBB (hemoglobin subunit beta)
- HCG4B (HLA complex group 4B)
- HEMK1 (HemK methyltransferase 1, mitochondrial release factors N(5)-glutamine)
- HOMER2 (homer scaffold protein 2)
- HSF1 (heat shock transcription factor 1)
- IFNA2 (interferon alpha 2)
- IL13RA1 (interleukin 13 receptor subunit alpha 1)
- JPT2 (Jupiter microtubule associated homolog 2)
- KIF5C (kinesin family member 5C)
- LINC00472 (long independently transcribed non-coding RNA 472)
- NABP1 (nucleic acid binding protein 1)
- NOSIP (nitric oxide synthase interacting protein)
- NTRK2 (neurotrophic receptor tyrosine kinase 2)
- PAN2 (poly(A) specific ribonuclease subunit PAN2)
- PAX8 (paired box 8)
- PLEKHH3 (pleckstrin homology, MyTH4 and FERM domain containing H3)
- PRKAR1B (protein kinase cAMP-dependent type I regulatory subunit beta)
- PUDP (pseudouridine 5'-phosphatase)
- PWP1 (PWP1 homolog, endonuclein)
- RAB3GAP2 (RAB3 GTPase activating non-catalytic protein subunit 2)
- RAD50 (RAD50 double strand break repair protein)
- RAP1GAP (RAP1 GTPase activating protein)
- REX1BD (required for excision 1-B domain containing)
- RNF167 (ring finger protein 167)
- SLC17A7 (solute carrier family 17 member 7)
- SLC35A1 (solute carrier family 35 member A1)
- SMYD3 (SET and MYND domain containing 3)
- SNHG20 (small nucleolar RNA host gene 20)
- STUB1 (STIP1 homology and U-box containing protein 1)
- SYK (spleen associated tyrosine kinase)
- TAF1D (TATA-box binding protein associated factor, RNA polymerase I subunit D)
- TMCO1 (transmembrane and coiled-coil domains 1)
- TRIM13 (tripartite motif containing 13)
- UBQLN2 (ubiquilin 2)
- USP6NL (USP6 N-terminal like)
- UTP14A (UTP14A small subunit processome component)
- XBP1 (X-box binding protein 1)
- ZNF821 (zinc finger protein 821)

Down-regulated or lower (110):
- BSPRY (B-box and SPRY domain containing)
- CRK (CRK proto-oncogene, adaptor protein)
- DDX5 (DEAD-box helicase 5)
- CENPC (centromere protein C)
- APOC1 (apolipoprotein C1)
- REEP4 (receptor accessory protein 4)
- BDH1 (3-hydroxybutyrate dehydrogenase 1)
- MPZL1 (myelin protein zero like 1)
- BRD3OS (BRD3 opposite strand)
- EMILIN1 (elastin microfibril interfacer 1)
- SGF29 (SAGA complex associated factor 29)
- CD320 (CD320 molecule)
- IGF2R (insulin like growth factor 2 receptor)
- CRYBB1 (crystallin beta B1)
- ATP1B1 (ATPase Na+/K+ transporting subunit beta 1)
- GM2A (ganglioside GM2 activator)
- CLEC1B (C-type lectin domain family 1 member B)
- RPL39L (ribosomal protein L39 like)
- NR0B2 (nuclear receptor subfamily 0 group B member 2)
- IGHM (immunoglobulin heavy constant mu)
- GFPT1 (glutamine--fructose-6-phosphate transaminase 1)
- PSMD10 (proteasome 26S subunit, non-ATPase 10)
- TAF6 (TATA-box binding protein associated factor 6)
- ITCH (itchy E3 ubiquitin protein ligase)
- GPR85 (G protein-coupled receptor 85)
- WNT7A (Wnt family member 7A)
- RPA1 (replication protein A1)
- CDC16 (cell division cycle 16)
- NPEPL1 (aminopeptidase like 1)
- ANPEP (alanyl aminopeptidase, membrane)
- CRISP3 (cysteine rich secretory protein 3)
- PPP2R3B (protein phosphatase 2 regulatory subunit B''beta)
- CLCA2 (chloride channel accessory 2)
- DNMT1 (DNA methyltransferase 1)
- CAPRIN1 (cell cycle associated protein 1)
- CST6 (cystatin E/M)
- SPINK2 (serine peptidase inhibitor Kazal type 2)
- DVL1 (dishevelled segment polarity protein 1)
- INTS7 (integrator complex subunit 7)
- BTF3P11 (basic transcription factor 3 pseudogene 11)
- RPL18 (ribosomal protein L18)
- DKFZP434A062 (uncharacterized LOC26102)
- EZR (ezrin)
- PPIE (peptidylprolyl isomerase E)
- CDH4 (cadherin 4)
- DRP2 (dystrophin related protein 2)
- CNOT4 (CCR4-NOT transcription complex subunit 4)
- DICER1 (dicer 1, ribonuclease III)
- CEACAM3 (CEA cell adhesion molecule 3)
- INTS9 (integrator complex subunit 9)
- TXNRD1 (thioredoxin reductase 1)
- INO80B (INO80 complex subunit B)
- PRAF2 (PRA1 domain family member 2)
- CHAC1 (ChaC glutathione specific gamma-glutamylcyclotransferase 1)
- KLHL20 (kelch like family member 20)
- IFFO1 (intermediate filament family orphan 1)
- AHCYL2 (adenosylhomocysteinase like 2)
- DPT (dermatopontin)
- APRT (adenine phosphoribosyltransferase)
- CRCT1 (cysteine rich C-terminal 1)
- SKIC2 (SKI2 subunit of superkiller complex)
- RIMS2 (regulating synaptic membrane exocytosis 2)
- RFX5 (regulatory factor X5)
- ITIH3 (inter-alpha-trypsin inhibitor heavy chain 3)
- NQO2 (N-ribosyldihydronicotinamide:quinone dehydrogenase 2)
- ZNF492 (zinc finger protein 492)
- COPB2 (coat protein complex I subunit beta 2)
- CSGALNACT2 (chondroitin sulfate N-acetylgalactosaminyltransferase 2)
- PKLR (pyruvate kinase L/R)
- BCKDHB (branched chain keto acid dehydrogenase E1 subunit beta)
- CPSF7 (cleavage and polyadenylation specific factor 7)
- DBR1 (debranching RNA lariats 1)
- HFE (homeostatic iron regulator)
- MTHFD2 (methylenetetrahydrofolate dehydrogenase (NADP+ dependent) 2, methenyltetrahydrofolate cyclohydrolase)
- ACTR5 (actin related protein 5)
- GALR1 (galanin receptor 1)
- CDC14A (cell division cycle 14A)
- EXO5 (exonuclease 5)
- WSB2 (WD repeat and SOCS box containing 2)
- RGS5 (regulator of G protein signaling 5)
- CUL9 (cullin 9)
- SIKE1 (suppressor of IKBKE 1)
- RREB1 (ras responsive element binding protein 1)
- MAGOHB (mago homolog B, exon junction complex subunit)
- PPP1R14B (protein phosphatase 1 regulatory inhibitor subunit 14B)
- EDA2R (ectodysplasin A2 receptor)
- NR0B1 (nuclear receptor subfamily 0 group B member 1)
- OR10J1 (olfactory receptor family 10 subfamily J member 1)
- ALDOA (aldolase, fructose-bisphosphate A)
- AGGF1 (angiogenic factor with G-patch and FHA domains 1)
- GPD2 (glycerol-3-phosphate dehydrogenase 2)
- ZNF586 (zinc finger protein 586)
- GAPDH (glyceraldehyde-3-phosphate dehydrogenase)
- ACAA1 (acetyl-CoA acyltransferase 1)
- KCNK15 (potassium two pore domain channel subfamily K member 15)
- RFPL2 (ret finger protein like 2)
- ALDH9A1 (aldehyde dehydrogenase 9 family member A1)
- NPAS2 (neuronal PAS domain protein 2)
- KBTBD11 (kelch repeat and BTB domain containing 11)
- EHBP1 (EH domain binding protein 1)
- EML3 (EMAP like 3)
- MELK (maternal embryonic leucine zipper kinase)
- GPR18 (G protein-coupled receptor 18)
- CYP2E1 (cytochrome P450 family 2 subfamily E member 1)
- HSP90B1 (heat shock protein 90 beta family member 1)
- PGAM1 (phosphoglycerate mutase 1)
- XK (X-linked Kx blood group antigen, Kell and VPS13A binding protein)
- HSPH1 (heat shock protein family H (Hsp110) member 1)
- MAPRE3 (microtubule associated protein RP/EB family member 3)
- APOBEC3G (apolipoprotein B mRNA editing enzyme catalytic subunit 3G)

Set: CPC006 HT115 6H-emetine dihydrochloride hydrate (74)-0.63
